# Fingolimod (hydrochloride)_hTERT-HPNE

Organism: Homo sapiens
Source: Harmonizome dataset Tahoe Therapeutics Tahoe 100M Perturbation Atlas
Set type: drug perturbation
Association: gene-drug perturbation associations by differential expression of gene following drug perturbation
Measurement: gene expression by RNA-seq

Fingolimod (hydrochloride) perturbation in hTERT-HPNE cell line (Tahoe Therapeutics)

Increased expression (100):
STC1, NDRG1, AKAP12, ATP13A3, FAM13A, ADM, REV3L, MMAB, P4HA1, SPAG9, ELL2, DST, LOXL2, UACA, GOLGA4, GREM1, ARHGAP21, SIPA1L3, HILPDA, ASAP1, CLTC, FMNL2, HSP90B1, SETD5, ERRFI1,
TRPC4, COL4A2, RICTOR, COPB1, COL4A1, PLOD2, FRMD6, TMF1, RARS1, ESYT2, SGIP1, ITGA2, RAI14, PDE4D, TRIO, GFPT1, MDM2, MORF4L2, KMT2E, CLINT1, UBR5, COPA, VEGFA, LMAN1, GOLT1B,
JARID2, LCORL, AKAP9, ADAMTS16, ETS1, SEC23A, SLC5A3, LIMS1, SEPTIN9, CAVIN1, MXI1, VEGFC, NGLY1, SP3, GNL3, LOX, SLC6A6, SNX6, PDE8A, BIRC6, RPS2, BNIP3L, FSTL1, PICALM, DUSP10,
ARF4, SPARC, NR2F2, NFAT5, PITPNC1, MAP4K5, RNF145, KMT2C, ASCC3, RORA, SKIC3, UBA6, NAA35, B2M, SCAF11, SRP54, HDLBP, COL5A2, HNRNPU, SLC2A3, RND3, RAB8B, RBPJ, ERO1A, COG6

Decreased expression (100):
VIM, MMP1, NALF1, INHBA, GAPDH, TMSB10, PRKG1, UBC, AHNAK, RPL23, MT2A, CXCL8, ENO1, ASPH, PTMA, COL1A1, GBE1, HMGA2, ROBO2, GLIS3, NAV2, MARCKS, RPS27A, RPLP1, HSP90AB1,
MAGI2, HLA-B, AGAP1, PDE3A, PRRC2C, FLNA, RTN4, EEF2, EIF4A1, HSP90AA1, RPL37A, FN1, ANKRD12, TIMP1, ANTXR2, ACTG1, DCBLD2, NAP1L1, HIVEP2, TPT1, CD44, DOCK5, PCBP2, RPLP2, MAML2,
RPL31, INTS6, RPL34, IMMP2L, ZSWIM6, FOXP1, HNRNPA2B1, NFE2L1, CTNNA1, IGF2R, SLC38A2, PRELID2, JUN, SLIT2, RBMS3, PKM, CDC42BPA, TXNIP, FRMPD4, RPS3, OXR1, MCTP1, SOD2, ARHGAP22, CDK14,
HSPA5, ZNF638, PHLDA1, ADGRB3, RPL9, SCD, RPL35A, RPL30, AEBP2, TXNRD1, HIPK2, TIMP2, SMYD3, ANK2, EPAS1, KIAA1549L, KDM4C, SPDYA, ZBTB20, LOC112694756, RPS12, BCAS3, NAA16, CD59, OSBPL8
